Organism: Homo sapiens
Source: Enrichr library RNAseq Automatic GEO Signatures Human
Set type: genes differentially expressed between conditions of a GEO RNA-seq study

Up-regulated or higher (250):
ABRACL, AC004057.1, AC027612.6, ACOT2, ADM, AGR2, ALKBH2, ANKRD1, AP1M2, ARL6IP4, ARPC3, ATP5F1E, ATP5IF1, ATP5MC1, ATP5ME, ATP5MG, ATP5MJ, ATP5MK, ATP5PD, ATP5PO, ATP6V1G1, BCL7C, BOLA2B, BOLA3, BRK1,
C12orf75, C4BPB, C5orf63, CAMTA1, CASP1, CCDC107, CCDC59, CDK2AP1, CETN3, CFAP68, CFDP1, CHCHD10, CHCHD5, CHCHD7, CHPT1, CKB, CLU, CMC2, CNPY2, COPS9, COX5B, COX6A1, COX6B1, COX6C, COX7C,
CPVL, CRYZ, CSRP2, CSTB, CXCR4, CYSTM1, DBI, DCTPP1, DDRGK1, DDT, DECR1, DEMA1, DGUOK, DKK1, DMAC1, DMKN, DNAJC19, DNPH1, DPM1, DPM3, DPP7, DYNLL1, DYNLRB1, EEF1A2, EEF1E1,
EIF4EBP1, EMB, EMC6, EMG1, ENY2, ERH, ERP29, EXOSC7, FABP5, FADS3, FAM162A, FAM216A, FHL2, FKBP3, GEMIN6, GGCT, GLRX, GLT8D1, GPN3, GTF2H5, GTF3C6, H2BC5, HINT2, HSPE1, HSPE1P3,
HYPK, IFI44, IFIT1, IFITM2, IL18, ISCU, ISG15, ITPA, KISS1, LAMTOR2, LAMTOR5, LIMD2, LLPH, LSM1, LSM3, LYPD6B, MDK, MED11, MED30, MGST1, MGST3, MICOS10, MITD1, MRPL13, MRPL15,
MRPL22, MRPL24, MRPL36, MRPL39, MRPL46, MRPS18C, MRPS26, MTLN, MYL12A, MZT2A, MZT2B, NAA20, NACA, NCBP2AS2, NCF2, NDUFA12, NDUFA2, NDUFA7, NDUFA8, NDUFAF3, NDUFAF4, NDUFB3, NDUFB4, NDUFB6, NDUFV2,
NICOL1, NMU, NOP10, NSMCE1, NUDT2, NUP37, OASL, OR7E38P, OST4, OVCA2, PCBD1, PDCD5, PDCL3, PDF, PEBP1, PET117, PFDN2, PFDN6, PFN2, PLAC8, PNPLA4, POLR2K, POMP, POP5, PSMD9,
PSMG4, PTRH1, PTRH2, PTRHD1, RABAC1, RABIF, RAC3, RASSF1, RBX1, REX1BD, RGS2, RIDA, RILP, RITA1, RNASEK, RNF181, RNF7, RP11-345J4.5, RP11-34P1.2, RP11-641D5.1, RPL22L1, RPL26L1, RPL30, RPL31, RPL36AL,
RPL41, RPS24, RPS27L, SAP18, SDF2, SDHAF2, SEC11A, SELENOS, SERF2, SF3B6, SLIRP, SMDT1, SMIM26, SNHG32, SNRPB2, SNRPC, SNRPE, SNRPF, SNRPFP1, SNRPG, SOCS2, SPCS1, SRP19, SRSF9, TAGLN,
TATDN1, TIMM10, TM2D2, TM4SF1, TMEM141, TMEM171, TMEM223, TMEM258, TMEM54, TRAPPC1, TRAPPC2L, TRIAP1, TRNP1, TUFM, TXN, U2AF1, UBE2N, UBE2T, UQCR10, UQCRB, UQCRH, VKORC1, VPS29, WASHC3, ZMYND19

Down-regulated or lower (250):
ABCC1, ABHD2, ACSL4, ADAMTS15, ADAR, ADGRF5, ADGRG1, AHNAK, AHR, AKAP12, AKAP9, AMOTL1, ANKRD11, ANKRD12, APOOL, ARHGAP26, ARHGAP35, ARHGAP5, ARHGEF12, ARHGEF5, ARID4B, ARRDC3, ASCC3, ATF7IP, ATG2A,
ATP2B4, ATP7A, ATRX, ATXN1, B4GALT1, BACE1, BAZ1B, BBX, BLTP2, BRAF, C6orf62, CASP2, CBX6, CDCP1, CEP250, CH17-64J14.4, CHD7, CHD8, CLIP2, CNOT1, COL5A1, CPD, CRISPLD2, CYP1B1, DDX6,
DSP, DSTYK, EFNB2, EHF, ELFN2, ENDOD1, EPAS1, ERRFI1, ESYT2, ETV3, FAM157A, FAT1, FLNA, FLNB, FOSL2, FOXN3, GFPT1, GLI3, GNAO1, GOLGB1, GSTCD, H6PD, HCFC1, HELZ2, HIPK2,
HUWE1, IFFO2, IGF2R, IL17RD, ILDR2, INSR, INSYN2B, INTS1, IQGAP1, ITGA5, ITGB4, ITPR3, ITPRID2, JAG1, JAK1, JARID2, KDM2A, KDM4A, KDM5A, KDM5B, KIRREL1, KLF13, KLHL4, LIFR, LIMD1,
LMTK2, LOXL4, LRBA, LRP1, LUZP1, MAGI1, MAGT1, MAMLD1, MARF1, MAVS, MBNL3, MFSD6, MICAL2, MIDEAS, MINDY2, MKI67, MOB3A, MT-ND5, MTMR1, MYH16, MYH9, MYO9B, NDRG1, NDST1, NECTIN1,
NES, NFIC, NFIX, NOTCH1, NR3C1, NRP1, NUP205, OGT, OLFML2A, OTUD7B, PAFAH1B2, PAQR5, PARP4, PBX1, PIK3CA, PKD1, PLEC, PLEKHA2, PLXNA1, PLXNA3, PLXNB3, PODXL, POLA1, POM121C, POU2F1,
POU2F2, PPL, PPP3CA, PRAG1, PRDM2, PRICKLE2, PTPN14, PTPRF, PURB, RAB31, RBM27, RBM47, RBPJ, RCOR1, RETREG3, RIF1, RIOK3, RLF, RNF213, ROR1, RP11-438J1.1, RP2, RPRD2, RPTOR, RSF1,
SAMD9, SAMD9L, SBF1, SCD, SCGB3A2, SEC24D, SEMA3C, SERPINB9, SETD7, SETX, SH3PXD2A, SHROOM3, SIPA1L1, SKI, SLC38A2, SLC6A6, SLC7A1, SLC9A6, SLC9A7, SLK, SMG7, SNX18, SNX19, SORL1, SOX9,
SPIN4, SPRED1, ST3GAL1, ST3GAL2, STAG2, STC1, SVIL, SYNJ1, SYNJ2, TBC1D16, TBL1X, TCAF1, TCF7L2, TEF, TENT5C, TGFA, TGFBR1, THBD, THOC2, THSD4, TIAM2, TLE3, TLN1, TLN2, TLR4,
TMEM164, TNC, TNRC18, TNS3, TRAM2, TRERF1, TRIM56, USP38, USP9X, VEGFA, WNT7B, YWHAG, ZBTB33, ZBTB38, ZC3HAV1, ZFR, ZFYVE26, ZKSCAN1, ZMIZ1, ZMYM4, ZNF175, ZNF185, ZNF559-ZNF177, ZNF703, ZYG11B

Set: Anillin Non-Canonical Involving Stemness GSE131120 1
Study: GSE131120
